AE-38-EW82_0.01uM
Homo sapiens, Harmonizome dataset NIBR DRUG-seq U2OS MoA Box Gene Expression Profiles

Dose=0.01uM (Novartis)

Set type: drug perturbation
Association: gene-drug perturbation associations by differential expression of gene following drug perturbation
Measurement: gene expression by RNA-seq

Increased expression (11):
MYL6 STOML2 RPL18A PSMG3 ECI1 ATOX1 RPL37A ROMO1 BATF RPS16 RPL28
